# Ergocryptine

Organism: Homo sapiens
Source: Enrichr library LINCS L1000 Chem Pert Consensus Sigs
Set type: genes differentially expressed after treatment with a drug or compound
Resource: https://maayanlab.cloud/sigcom-lincs/#/Download

Up-regulated or higher (244):
EIF1AY, CREB1, OXTR, ALDH8A1, PI3, BRD4, SPAG5, LOX, INHBA, PAN2, CLIC4, DNAJB6, MCM3, CSRP2, CLCA1, CA12, MRPS31, LCK, TENT4A, BCAS3, TIMM9, EPS8, HOXA10, USP9Y, CDC25B,
CFDP1, KIF23, CREB3L2, COL3A1, LRRFIP1, SRD5A1, IGF1, TFRC, MICU2, RARRES2, ZNF83, NARS2, EGLN3, SHB, SH3BP4, NUDT15, PHKA1, SCGB2A2, TSEN2, TSPAN12, GTF3A, SLC2A1, SCGB1D2, PACSIN2, PAGE4,
HPCAL1, ARMCX2, PTH2R, ADIRF, SLC12A7, DENND1B, TGM2, NAA16, NMRK1, NAV2, CHMP4A, SLC37A4, MATN2, EPB41L3, E2F2, SEMA5A, TMEM131, CCDC86, INHBB, XCL1, RPIA, HOXD1, MXI1, PDGFC, COL1A2,
NCOR1, PAEP, VDAC1, SSX1, DROSHA, EIF5, HMGB1, FABP6, ZDHHC4, ESRP1, STK26, SUV39H1, SMARCA1, ANGPT2, TENT5A, PTCD3, KRT14, PELI2, CD37, NDNF, EXOSC8, AP5M1, NRIP1, DDX3Y, KIF20A,
SCNN1A, PRPF4, EDNRA, PLAAT1, CXCL13, CDH1, FABP1, FIS1, NOP56, MAP7, IMMT, ACD, SULF1, DNAJC2, MET, RETREG1, ZNF395, KNOP1, AEBP1, ZDHHC6, HMGCS1, LTF, SORL1, ALMS1, C1QB,
GMNN, PSMF1, EPHB2, CRISP3, MYH11, RBPJ, BPHL, HARS2, CEP55, PNN, ARMCX6, TRIP13, FASTKD3, ACTG2, TPTE, PDHX, CSNK2A1, CAPZB, ESM1, FZD5, UCP2, SLC2A5, KRT1, ABLIM1, TARP,
WFDC2, PTN, SUPT20H, ZNF91, PDXDC1, AUTS2, AFF1, CDK8, RGCC, SLC1A1, RUNX3, MAGEA6, UBL3, KDM5D, CYP4F3, HILPDA, KIF18A, MAOB, HSD11B2, AFTPH, FAM13A, TCFL5, MID1, CEACAM1, ICE1,
CTNND1, CPT1A, LIPC, BHMT2, EXOC3, IKZF1, CRIP1, BPGM, IVNS1ABP, GPRC5B, CIAO3, PIP, SLC3A1, NUP50, MNS1, MAGEA12, GALNT6, FOXO1, ARID1A, MAGEA4, SNCAIP, TACSTD2, FCGBP, VPS28, EHHADH,
ZMYND8, SERPINF1, CD3D, KCNJ16, CRYBG1, LPP, EIF3H, LAMB1, FERMT1, SMAD1, MYB, KIT, GLRX5, TBL1X, MICAL3, SDHA, SERINC5, HMGCS2, PDK3, RIN3, CBX1, DIP2C, NEBL, ARL4A, TRIM13,
GTF2F2, PRTN3, ESD, MAGEA3, KIF15, CDKN1B, TBC1D16, WWC3, NOL3, DLD, CAV2, CST7, NAT10, NELL2, OLFM4, SYT17, SMS, NOX4, RNF186

Down-regulated or lower (248):
LMO2, MOXD1, TGFBR2, DPYSL2, FGFR3, PPP1R15A, EGR2, CHST15, TF, CYCS, PCDH9, IFI6, RDX, PSMD3, LAMC1, HOMER3, MCL1, CLIC1, SLC6A14, PRKCB, LARP6, PLTP, OBSL1, SMC1A, ADH1B,
MINDY1, DHCR24, UQCR11, HOXC6, PLAT, PEA15, TMT1A, CSF2RB, DES, BMI1, PON2, PPIF, GPX1, MRPS16, CDH3, GADD45A, MX1, MYRF, ANXA5, DHRS2, SLC9D1, CDKN1C, NPY1R, RTN1, RBM34,
HERPUD1, CNP, MMP7, S100P, ACTA1, PTPRE, MSLN, TCTN1, ASPN, AREG, GPC1, FN1, ALDH1A3, KRT7, LAMB3, STX1A, TMEM47, MB, LGALS4, PGC, MYBPC1, STMN2, CYP1B1, NR2F6, COPS7A,
APLP2, TRPM4, SGK1, PEG3, PQBP1, SMAD3, TIMM17B, FPGS, PHLDA3, ATF3, NFKBIA, PRNP, FABP4, ICAM1, LMO4, NCAM1, EIF5A, CDKN1A, AADAC, RHOBTB2, DAXX, DNAJC12, UGT2B15, KDSR, BANK1,
CNIH1, NEU1, CHI3L1, DNAJC6, MAP7D1, AK5, CLTB, RAMP1, DDX21, PSAT1, SPINK1, AASDHPPT, TBCB, SRGN, PLIN3, CTSE, TMBIM1, ITGA6, MYL1, REEP1, THBS1, EIF2S3, NRGN, DNAJA3, SRC,
HMOX1, NPY, AXIN1, ADCY1, INSIG1, TPM3, TM4SF4, RBP1, PLD3, HYOU1, IFI44, PLAU, TLE4, RETSAT, ANXA10, STUB1, IFRD2, PAPSS1, MCOLN1, ERGIC3, DLC1, TMEM14A, ARID4B, BIN1, TNFAIP2,
MEX3D, TCN1, SLC27A3, PROCR, OAS2, MYH2, IFIT1, MAFB, GABRP, PTS, MST1R, TOB1, KIAA0513, MMP9, MAB21L2, KLHL2, CCN1, CST3, PCSK1N, MICALL1, SIK1, SVEP1, THBS2, MSL1, PTPRM,
GLRX, PIGP, LAMP5, SEZ6L2, CALHM2, PDLIM5, RNH1, PHC1, RER1, PRKAR2B, LDLR, DCN, TMEM147, DEPTOR, ITPR3, PACSIN3, PTGIS, SERPINB8, SNAI2, HLA-B, SDC4, EMP1, MFAP5, BHLHE41, TUFT1,
KRT10, ZNF226, GSN, ADAMTS1, CPB1, ACAT2, TNNT1, NNMT, EEF1A2, PLCB3, ITM2A, CEBPB, DUSP5, STOM, CA2, GAS1, RGS4, TNNI2, TNFRSF10B, APLP1, POLR2I, IFI30, RTN2, IFI27, PCLAF,
PDE4DIP, ABCA8, TMEM59, FXYD3, CALR, NADK, GDF15, PDLIM4, VCL, CRIP2, LYZ, SERPINB5, AGTR1, ADH5, ENDOD1, REEP5, VILL, PNMA2, SESN1, EVI2A, TGFBI, C1R, LYVE1
